Set: IGF2BP2
Species: Homo sapiens
Database: Harmonizome dataset CM4AI KOLF21J CRISPRi Gene Perturbation Atlas
Description: insulin-like growth factor 2 mRNA binding protein 2. This gene encodes a member of the IGF-II mRNA-binding protein (IMP) family. The protein encoded by this gene contains four KH domains and two RRM domains. It functions by binding to the 5' UTR of the insulin-like growth factor 2 (IGF2) mRNA and regulating IGF2 translation. Alternative promoter usage and alternate splicing result in multiple variants encoding different isoforms. [provided by RefSeq, May 2014] (NCBI Entrez Gene Database, 10644)
Set type: gene perturbation
Association: gene-gene perturbation associations by differential expression of gene A following perturbation of gene B
Measurement: gene expression by RNA-seq

Increased expression (281):
PDILT, ISM1, ZEB2, CD160, WNT3A, GPR151, HES3, OR2B6, NOD2, CLEC19A, MTTP, PAX6, PAX5, BTC, PRICKLE4, HRH4, UPK3A, JOSD1, FGF23, SLC5A4, ADAMTS9, SLC26A2, ROBO4, ACTG2, SLC46A3,
CD1D, CD200R1L, BMP8A, SIGLEC7, KCNRG, OIT3, DCHS1, ZNF804B, SLC10A4, RAMP3, NPB, FGF4, FAM161B, ST8SIA4, SNAI2, ELL3, GRM1, HMX2, REM2, FAM221B, USP50, TDRD6, LCN15, MOGAT3, FAM229A,
TBATA, CORO6, CHD5, MYO16, DENND6B, TSHZ1, RBP4, SMPDL3B, SPMIP11, INKA1, CCN3, GIPC3, HAO2, UNC93A, MCHR1, FKBP6, CXCL13, OTOR, FMO1, TBC1D3L, IFIT1B, MINAR2, RTL5, SPMIP6, CPNE8-AS1,
IRF2-DT, AGA-DT, SAXO4, C17orf113, PNMA8C, LOC122526780, INSYN1, H4C12, C20orf204, PHETA2, RAB3C, TNIK, HSH2D, HNRNPA2B1, SLAMF1, LOC124903317, S1PR5, SCRT2, CXCL16, CATSPER3, CLDN5, CCDC17, TLE6, POMC, NKX2-2,
C1QL3, PLEKHD1, MLANA, WNT9B, NOXA1, GPR85, LRRC71, OR10AG1, FAM131C, PGA5, PGLYRP1, OPLAH, EXOC3L1, GJD2, TMEM229A, CPZ, C11orf16, CDH19, HSD17B1, APBB2, FAM209B, C2CD4D, SYNPO, THBD, P2RX2,
GPN1, TTC16, ILDR2, SCT, DNAJC12, SLC40A1, LRRC36, AURKC, LRRC46, TMEM132D, SOWAHD, MAN1A2, CDC20B, ADGRA1, GSTT2B, AQP3, VWA7, ITGA10, FGR, SLA, ERVV-1, CITED1, MEIS1, TM4SF19, MEPE,
ADAM12, GBX2, RNF170, WNT4, SLC17A6, CFB, CLEC1A, CSF1R, GDPD3, DLX3, UBA3, CTSS, CTSF, DND1, SCN1B, SLC38A8, RGS7, TCAP, TMPPE, DCT, ITGAL, ROR1, IFITM10, CD8A, WFDC10B,
GLB1L, CLPSL1, C2CD2L, RERGL, LRRC74A, MMP3, CACNA2D4, MYOZ2, KCNK10, AHSG, PPP1R3D, FRMPD1, AGBL3, LRRC38, SNTN, DNAH8, PRCD, BOLL, R3HDML, DBH, SLITRK2, ADAMTS18, POTEI, NPAS4, NTSR1,
ECM1, GRAMD1A, RBM14, NFIX, GPR87, GKAP1, PIAS3, CSGALNACT2, HRK, CDH2, RAB37, SIX1, ELFN1, C1QTNF3, KIF9, NEMP2, DUSP12, TRPS1, MAGED2, ZNF777, GOLT1A, SNTA1, GLDC, SDK1, MICU1,
NAT9, IVNS1ABP, ZNHIT3, OTUD7A, PCDH11X, DNAJC24, LRPPRC, LTBP4, UCHL5, INO80E, SLC38A12, BRI3BP, MED24, DPP10, RASAL2, DTL, CHRNA7, KLHL12, RABIF, ERMARD, STPG2, RBFOX2, GDPD1, ECHDC1, TGIF2,
ANGPT2, ZFHX3, ABHD11, ZNF226, ZNF805, TSPAN4, RTN4RL2, LUZP2, TCP1, DNAJC13, ZNF710, TP53BP1, UPF3B, RABGGTB, COL14A1, PRKX, MTM1, COP1, ASB8, MBD3, PDSS2, MISO1, STAG2, SGO1, ATP13A3,
PNP, TLCD2, SLC25A27, HINFP, PLCB4, BLMH

Decreased expression (137):
PDIA5, LY6G5B, EML3, WNK1, CCM2, FNDC4, FIGNL2, NRN1L, PNPLA5, MVB12A, FTH1, ACSL1, EIF3L, ST8SIA2, MORN3, ECT2L, SUSD3, B3GALT4, EIF4A1, DPPA5, SOX9, ENGASE, BMP7, CEACAM1, RASIP1,
TMPRSS2, PTRH1, SLC25A39, ATP5MC1, PLAC8L1, PGK1, UQCC4, SAPCD2, UBALD1, C15orf61, MT1E, ZNF79, BORCS8, SLFN13, CD63, PCGF3, TPH2, ACADL, RASL11A, RNASE1, C6orf118, HAP1, RXFP1, LHCGR, FER1L6,
UPK1B, RABGGTA, CPNE5, TMEM253, CHRNB3, PRR4, AHNAK2, OLFML1, ZSCAN1, POM121L2, HCLS1, DIABLO, DUSP2, CHRNA9, ZNF385C, IGFBP7, SHOX, SWSAP1, MYCBPAP, EIF3CL, C6orf52, SEMA4F, SHISAL2B, NHERF2, PCGF5,
UBE2M, VANGL1, TMEM60, NDUFB11, DIAPH1, ZSCAN5A, MICAL1, SRSF12, WDR90, TRMT2A, GNGT1, DLG5, DTX2, WDR46, COA8, PPP1CA, MCCC2, SYNPO2, NXPH2, GSTP1, HEG1, SPG21, CCNYL1, PNPLA7, VGF,
BTG2, MAP6, UBL5, KXD1, TNFSF12, MMUT, CYP4V2, CTTN, TIMP1, CYC1, AMOTL2, S100A10, ZNF460, UBTD1, UBE3A, PCSK5, SLC10A1, BCDIN3D, FBXO2, DCAF6, SLC9B1, AQP11, BANP, PFDN5, CSNK2A2,
POLA2, MT1X, SETMAR, ZNF426, GCN1, MCUR1, PARP16, PLPBP, RRM2B, WDR19, PRMT1, ZIC1
